# LJP008 HT29 24H-belinostat-0.37

Organism: Homo sapiens
Source: Enrichr library LINCS L1000 Chem Pert
Set type: genes differentially expressed after treatment with a drug or compound
Resource: https://clue.io/

Up-regulated or higher (88):
RTN3 MT1H PALLD TGFA GSTM3 RUNX1 BTG1 MMD SERPINB5 VNN1 ZSCAN18 KRT6B LAMC2 S100P FOXO4 ALDOC MAF PLAU FABP4 WDTC1 TFPI2 WIPI1 CCN2 AKR1B10 MAP1LC3B
ISG15 ABHD3 CRELD2 METRN GLRX HSPA1A SULT1A1 TUBA1A NIPSNAP1 SRC SYT1 DMTF1 THBS4 MMP9 HSPB1 NSG1 FUCA1 MAOA CYBA BASP1 TUBB2B PRSS23 DRAP1 ZNF274 NLGN4X
MVP THBS2 ZNF91 HSD17B11 MT1X TMSB15A MAN2B1 HEY1 BEX1 CLEC2B MT1HL1 MAN1A1 SH3BGRL3 MT2A TSPAN4 CTSC CD24 KRT19 TXNIP COL11A1 VIM CHST15 SCAND1 CA12 SLPI
FADS1 SUGCT GSTT1 CCNG2 IKZF1 VAT1 NAV2 LAMP5 CITED2 SKAP2 FST IFI16 FCGBP

Down-regulated or lower (60):
AK4, ATP2C1, C1QBP, CCND2, CD58, CDC42EP3, COBLL1, COL15A1, CTSH, DCTD, DDX10, ENPP2, EPCAM, FABP5, FASN, FGFR3, GALNT12, GDF15, GPRC5A, HBB, HMGCS1, HOPX, IGF1, IGKC, IGKV4-1,
IGL, KCTD12, LOC100505650, LRRN3, MAFF, MANSC1, MGLL, MGP, MOCOS, MTHFD2, NOC3L, NR2F2, PAICS, PCBD1, PCSK6, PLAGL1, POLR2D, PRC1, QDPR, RCC1, RXYLT1, SCARB1, SFTPA2, SFTPB, SLC19A1,
SLC25A36, SLC27A2, SLC35F2, SLC5A6, SORBS2, SPRED2, TEAD4, TFRC, TP53, TRIB3
